Perturbed factor: Ets2 (DataSet_11_040)
Species: Mus musculus
Database: KnockTF
Method: differential expression after knockdown or knockout of a transcription factor or cofactor; direction is not given

Most changed genes, in the source's order (500):
Mmp9, Plac1, Mt2, Phlda2, Lgals3, Krt8, Folr1, Anxa1, Csrp1, Serpine1, Rhob, Dsp, Mt1, Rhox6, Mbnl3, Bcor, Sdc4, Hspb1, Ndrg1, 1600025M17Rik, Crip1, Fbxo21, Dsc2, Ascl2, Slc25a24,
Fabp3, Gjb5, Anxa4, Ehd1, Cyba, Vamp8, Srgn, Plbd1, Krt19, Dusp14, Pkp2, Nrk, Fgfbp1, Rhox9, Baz1a, Slc40a1, Mex3b, Dusp9, Mir22hg, Peg3, Vasn, Cited1, Idi1, Wfdc2, Lamb1,
Sptssa, Cmtm6, Frs2, Tubb2b, Hspa1b, Dnmt3l, Krt7, Dag1, Acad11, Rac3, Tuba1a, Pltp, Mdh1, Qpct, Efna3, Mpp1, Acvr1b, Mvp, Prr13, Pttg1ip, F2r, Klf6, Dstn, Ets2, AU015836,
Plekhh1, Psap, Batf3, Id2, Tcn2, Gata1, Gsn, Cstb, Myo1c, Capn2, Cog7, B3gnt7, Wwc2, Eps8l2, Pdgfa, Cited2, Prss8, Wdr6, Mpzl2, Grn, L1td1, Kcnk6, Dap, Dynll2, Krt18,
Ap1m2, Crip2, Cldn6, Iqgap1, Tpm1, Mrpl18, Gadd45b, Neat1, Serpinb6a, Ptgr1, Ldhb, Tob1, Flnb, Esrp2, Tacstd2, Tmem37, Tbrg1, Hdac6, Cd24a, Gabarap, Tagln2, Spint2, Gabarapl1, Ugp2, Nsdhl,
Tjp3, Pard6b, Esrp1, Cldn7, Gsta4, Zfp36l1, H2-D1, Setd7, Llgl2, Eras, Klf4, Arhgef16, Arhgap8, Limk2, Mfsd1, Plaur, Map1lc3b, Fdft1, Pcsk1n, Vwa5a, Txndc9, Gkap1, Zfp667, Fam117a, Atp11a,
Rabac1, F2rl1, Mageb16, Rab7, Mycn, Lactb, Scd2, Crb3, Rnf145, Stmn1, Lamp2, Zic3, Vgll3, Irx3, Efhd2, Gss, Zfyve21, Myadm, Cldn4, Smarcd2, Ap2m1, Abca1, Pygl, Fgfr2, H2-K1,
Ehmt2, 9130024F11Rik, Ddr1, Acp5, Flot2, Lims2, Anxa2, Ripk4, Add1, Igfbp4, Ctr9, Tgm2, Tpi1, Nxf7, Lxn, Usp48, Pdlim1, Nmi, Setdb1, Dnajb1, Fbxo15, Camsap3, Pgd, Fbxl19, Dctn3,
Arpc5, Col4a1, Spint1, Setd1b, Acbd7, Cebpb, Itgb5, Csf1r, Rab32, Afap1l2, Slc25a20, Fndc3b, Nhsl3, Amotl2, Iqsec1, Nudt16l1, Alas1, Agrn, Cgn, Dsg2, Ing2, Rapgef2, Anapc2, Chdh, AU018091,
Gabarapl2, Cd40, Dmkn, Tpgs1, Plcg2, Col4a2, Serpinb9g, Pik3c3, Jun, Foxo4, Chmp2b, Tmem9b, Gjb3, Myl12b, Satb2, Sorbs1, Psme1, Bag2, Lrif1, Lcor, Parm1, Mrc1, Pdgfb, Slc44a1, Elf1,
Cdc42se1, Atp6v0e, Gnb2, Sgms1, Zcchc2, Ptpn13, Acadl, 2310030G06Rik, 5430416N02Rik, Cdkn1c, Dcxr, Clp1, Arap2, St14, Prmt2, Ociad2, Cd164, Amot, Ywhah, Lmna, Plin3, Atp6v1b2, Spdl1, Lrrfip1, Cdc34,
Tpm2, Pfn1, Slc2a12, Rnf167, Mapk13, Bnip3, Tab3, Dnajb6, Vrk3, Ap2s1, Sirt7, Prl2a1, Dhrs11, Sgk1, 9530068E07Rik, Ech1, Hmox1, Gldc, Lin28a, Hexim1, Atp1b1, Cep152, Stard10, Pgam1, Fbxw8,
Tpm4, Cstf3, Prss46, Cnn3, Efna4, Snx3, Lsm2, Rhpn2, Ubxn2a, Wipf3, Serpine2, Rnpep, Flad1, Ccndbp1, Pank3, Folr2, Atxn10, Rtn1, Bend4, Klhl13, Fem1b, Mrps12, Rab11fip5, Ap3d1, 2410004B18Rik,
Asl, Gm4349, 3000002C10Rik, Ctsd, Rbms2, Ap4s1, Plcd1, Ca4, Ddx3y, Pcyox1, Cryab, Ifih1, Coxfa4l3, Plekha3, Marcks, Tsen34, Svil, Actn4, Rab15, Tmem144, Taf13, Sgta, Bbx, Gna11, Glmn,
Pgrmc1, 2510039O18Rik, Emc2, Ctdsp2, Leprot, Sbds, Capzb, C1d, Mpdu1, Mapk3, Msrb1, Lgmn, Hadh, Ogdh, Tusc3, Pcgf5, Gtf2f2, Hsp90b1, Zfp280b, Tex19.1, Tulp1, Crtap, Acadm, Dtnbp1, Cdca5,
Dlx3, Cd55, Ccng2, Wbp1l, Jund, Rnd2, Elof1, Atp6v1e1, Sfr1, Stk38, Tcfl5, Ralb, Lmo4, P4hb, Dtx2, Mad2l1bp, Clta, Pou5f2, Capg, Lrrc59, Rnh1, Sall4, Arhgdib, Meis3, Psmc3,
Hmgn5, Lpl, Tram1, Hcfc1r1, Rell1, Anapc10, Pdpk1, Ajuba, Smad3, Cttn, Tmem120a, Tnnt1, Sgce, Cpeb2, Mdfic, Rbp1, Kdm1b, Tmem205, Zfp462, Nipsnap3b, Nnt, Tpm3, Dhrs1, Fdps, Igtp,
Elf3, Uba5, Ndst1, Zfp513, Sema7a, Ralgds, Supt5, Alg13, Ptpn14, Abhd6, Sp3, Dysf, Myd88, Phf23, Tmem41a, Ube2r2, Trrap, Sri, Ak4, Cdc23, Arl1, Clptm1l, Tubb4b, Mrpl37, Hic2,
Etv3, Manba, D5Ertd579e, Cul2, Coro2a, Pex6, Aamp, Lrrn4, Calr, Atg16l2, Snx4, Sdhc, Tns3, Fhl1, Kank1, Pygb, Vps53, Ppp4c, Cers2, Pik3cb, Ak3, Dad1, Fus, Rnf19b, Eftud2,
Gmppa, Ttc12, Dnpep, Psmd10, Chlsn, Bend3, Mrps21, Npc1, Prpf8, Galnt3, Chmp1a, Slco2a1, Eeig1, Zbtb42, Glrx, Sec61b, Lrpap1, Dcaf11, Slc25a12, Dkkl1, Cln6, 1810019D21Rik, Gskip, Ppil2, Ap1s1
